PG-9
Homo sapiens, Enrichr library LINCS L1000 Chem Pert Consensus Sigs

Set type: genes differentially expressed after treatment with a drug or compound
Resource: https://maayanlab.cloud/sigcom-lincs/#/Download

Up-regulated or higher (244):
AACS, AAMDC, AASDHPPT, ABCC4, AGT, ALG8, ALOX5AP, APBB2, ARHGAP26, ARMCX1, ARMCX3, ARMCX5, ARMCX6, ASCL1, ATIC, ATP5MG, BAG2, BANP, BGN, C2CD5, CAPG, CASP1, CCNF, CCT4, CDC25B,
CDH11, CDK8, CEP57, CHCHD2, CHFR, CHN2, CHST2, CLDN5, CLGN, CLNS1A, CNPY3, COG2, COL6A1, COMMD3, CPA3, CREB1, CRK, CSTF3, CTSZ, CUEDC1, CYB5A, DACH1, DAPK1, DDX10, DEPP1,
DIPK1A, DNAJA3, DOCK4, DOK5, DPYSL2, DUSP5, EEF1B2, ELN, ENC1, ENO1, EPHA3, ERBB4, EXTL2, EYA1, FADD, FADS1, FADS2, FARP1, FBP1, GAB2, GALNT10, GALNT6, GCA, GEM, GPX7,
GSPT2, HBB, HDAC9, HMGCS1, HNMT, HPCAL1, HPGD, HS3ST1, HSPA1A, HSPA8, HYOU1, IDH2, IGFBP2, IGFBP4, IMPA2, INPP4A, JADE1, JRKL, JUND, KBTBD11, KCTD14, LAMP3, LAMP5, LEPR, LGR5,
LIMCH1, LMNB1, LMO4, LPL, LRIG1, LRP8, LRRC17, LTA4H, LY75, LZTFL1, MAGEA3, MAGEA6, MAGED1, MARCKS, MARCKSL1, MCM6, MICAL2, MKKS, MLH1, MLPH, MMD, MMP7, MRPL48, MRPS2, MSMO1,
MTCL1, MTMR2, MYB, MYCL, NARS2, NAV3, NDRG3, NEO1, NFE2L3, NINJ2, NKAPD1, NME7, NOP53, NREP, NSD2, OLFM4, OLFML2B, PAK1, PAK1IP1, PARP12, PATZ1, PBX1, PDSS1, PEX2, PFN2,
PGGHG, PLAC8, PLBD1, PLCB1, PLIN2, PMP22, POLD3, POLG2, POLR1D, POLR3C, PPOX, PPP1CB, PRPS2, PRUNE2, PSMA1, PSMB4, PTER, PTGIS, PTN, PTPRD, PTX3, PUS7, PWP1, PXMP2, RAB20,
RAB33A, RAMP1, RBM34, RBP1, RGS2, RHOBTB1, RIN2, RPL10A, RPL5, RPS4Y1, RRP8, S100A8, S100A9, SCD, SCG5, SCGB1A1, SCN3A, SELENOW, SEPHS1, SF3A2, SFTPB, SHQ1, SIK3, SLC15A2, SLC24A3,
SMYD3, SOCS1, SOX13, SOX9, SQLE, SRGN, STK38L, SUB1, SYNJ2, TASP1, TCF4, TES, TEX30, TFF3, TFRC, TGDS, TGM2, THAP12, THYN1, TIMM8B, TKTL1, TLE1, TLK2, TMEM97, TNIK,
TRAPPC4, TRIB2, TRIM21, TRIM68, TSC22D1, TSPYL5, TST, TXNDC9, UBE2C, UBXN7, VPS72, WDTC1, ZBTB18, ZFPM2, ZNF195, ZNF22, ZNF302, ZNF423, ZW10

Down-regulated or lower (246):
ECM1, NTAN1, CLTB, LAMB1, SFRP1, SPINK2, CDH19, S100A10, NPY1R, CSRP2, PTGS2, TCN1, TCL1A, NAPA, JMJD6, CCNL1, PRR11, CD79B, MAN2B1, GRB14, HACD2, MS4A1, CD34, VCL, CD72,
BASP1, CHP1, EGR2, COL15A1, SLC6A14, ZNF160, NR4A2, ATP8B1, TMT1A, ABCB1, LIMS1, P2RX5, NEFM, OSBPL10, TNFRSF10B, GDE1, IKZF1, AZGP1, KCNK3, GSN, VNN1, ICAM1, CD52, KLF10, SERPINA1,
PITX1, METTL9, S100P, DUSP1, PALMD, ESRP2, TNFRSF12A, GOLGA8A, TCTA, MFSD1, AGTR1, STAG3, HLA-DOB, FGF13, ITGA6, NPIPB3, SLC2A3, CALD1, IFRD2, STAP1, MICALL2, VPREB3, APOB, SEMA3B, PPP1R15A,
MYOC, ZNF721, FGL2, SKAP2, CLDN1, COTL1, TMEM123, PRSS21, CLCA4, TPM2, TGFBI, CD79A, NR4A1, PER1, PFKFB3, COBLL1, MSMB, L1CAM, GSPT1, THBS1, EPCAM, CPS1, DSG3, CTSA, RAD23B,
PERP, KLRK1, EGR3, FYB1, ZMAT3, BSG, NEFH, BHMT, GRAMD1C, HLA-DPB1, CRISP3, PEG10, SOX10, F3, ANPEP, PDK4, NCK1, EPB41L3, CCN1, GADD45A, FILIP1L, SERPINB9, FHOD3, VAMP1, CD27,
GPRC5A, PCK1, MFAP5, CD164, SGK1, ELOVL2, LMO2, GPR87, SERPINA5, STAT6, RASGRP1, FOSB, ATG3, PLK1, CXCL9, CHMP4A, TMEM255A, GOLT1B, CXCL12, REEP1, IGFBP6, KIF5B, ACSL1, UGT2B28, FOXO1,
PTHLH, MKNK2, EGR1, PDGFD, HOXC6, IGF2BP3, SAR1B, MATN2, NETO2, CYP1B1, PRSS8, CDKN1A, OLFM1, CRABP2, SLC7A5, PHLDA1, ADCY6, BLNK, TFPI2, FBN2, ATP6V0E1, RABAC1, PIGP, CASP2, DMD,
FLNA, PTP4A1, HEATR1, CTSW, CCN2, RFX5, HAUS2, DEF8, PNN, GSTK1, CAST, DDA1, FOLR1, HOXB2, CELSR1, ABCA8, CTTN, MCL1, ADH1C, EIF5A, TPD52L1, IFI27, RHOBTB3, PLA2G2A, CXCL14,
ZDHHC11, HLA-DPA1, CLIC4, SLC31A2, AHNAK2, SLC35D1, SEC62, IFRD1, TRIM22, SCPEP1, SERINC1, QPCT, HOXB7, HLA-DQA1, CDH2, FADS3, TM9SF3, RPL10, GLIPR1, PRKACB, CHAC1, STK10, TFF1, PDZK1, SYPL1,
SNCG, ESRP1, SIK1, BPHL, AREG, PRPH, ADH1B, HLA-DMA, MBD2, HOXB6, STK17A, MAP7, COL9A3, CMTM6, MAP1LC3B, STOM, SELENOP, CA2, CCL20, ATP6V1D, MXRA7
